PDE7A
Homo sapiens, CM4AI KOLF21J CRISPRi Gene Perturbation Atlas, Harmonizome

Up-regulated genes (205):
ABCA13, ABCA8, ACER1, ACP4, ADGRG1, ADH1A, AKR7L, APLNR, APOF, AQP7, ATP13A5, ATXN7L3, B3GNT6, BAHCC1, BTN1A1, C11orf97, C7, C7orf57, C8orf48, CABP4, CAGE1, CAPN8, CARMIL3, CATSPERD, CCL19,
CCNB3, CD22, CDH17, CDH22, CEMIP2, CES4A, CHAT, CHST5, CIMIP6, CLEC18B, CLEC4G, CLEC5A, CMTM8, CPHXL2, CPLX4, CYP2C9, DCAF4L1, DEGS2, DMTN, DNAAF1, DYRK3, DYTN, EBF4, ENTPD4, ERAP2,
FBXL7, FLYWCH1, FOLH1, FOXG1, GAB4, GARIN1B, GBP6, GJC1, GLS, GLT6D1, GOLGA6B, GPHB5, GREP1, GTF2A1L, H3-5, HLA-DMB, HMGCS2, HOXD3, HPR, HRNR, HS3ST6, HSPA1L, HTR3E, IER3, IFT57,
IFT70B, IGFN1, IL12A, IL17B, ISLR2, ITGA7, ITGB2, ITGB7, IVNS1ABP, KANK1, KCNA6, KCNU1, KIAA1755, KLHL6, LAD1, LAMB4, LHX3, LMNTD1, LMX1A, LOC124903317, LRRC15, LRTM3, LTBP2, LY6L, LY96,
LYL1, MAB21L3, MAG, MARVELD1, MED10, MESP1, METTL3, MILR1, MINDY4B, MPP4, MSX1, MTCH2, MUC13, NAPSA, NEDD4, NEURL3, NOTCH2NLB, NPBWR1, NRSN1, NUP107, NWD1, OPLAH, OR10A2, OR10H5, OR2AT4,
OR3A3, OR51E2, OTP, OTUD6A, OXSR1, P2RX2, PARVA, PAX6, PCDHGB3, PCK1, PEX2, PHC1, PIGU, PLB1, PLEKHO1, PROCA1, PSCA, PSG6, PSG9, PTGDR2, PTGER1, PTPN20, RAB11B, RAB3IL1, RBMS1,
RBP4, RBPJL, RCVRN, RDH13, RLBP1, SCN2A, SERINC4, SIAH3, SIGMAR1, SIX6, SLC22A13, SLC26A4, SLC30A4, SLC38A3, SLC44A3, SLC7A4, SLITRK1, SOSTDC1, SPATA25, SPATA46, SPMIP10, SPRR2E, SRSF3, ST6GALNAC1, STAT3,
STX10, SULT1A4, TAGLN2, TAS2R46, TBCE, TBX20, TEX19, TFAP2A, THBD, TIMD4, TLE6, TLL2, TMEM121, TMEM202, TNIP3, TPO, TPPP2, TPSD1, TRAF3, TREML1, TREX2, TSPAN1, UBE2D2, WDR87, WFDC10A,
WFDC9, WNT3A, ZNF124, ZNF143, ZNF467
